Set: IQ 1_NCI-H2030
Species: Homo sapiens
Database: Harmonizome dataset Tahoe Therapeutics Tahoe 100M Perturbation Atlas
Description: IQ 1 perturbation in NCI-H2030 cell line (Tahoe Therapeutics)
Set type: drug perturbation
Association: gene-drug perturbation associations by differential expression of gene following drug perturbation
Measurement: gene expression by RNA-seq

Increased expression (100):
MT2A, FTH1, MCL1, GRAMD1B, EEF2, P4HB, FGB, MT1X, HLA-B, RPS4Y1, CALR, TPM3, RPL3, POTEF, POLR2A, FOSB, EIF4A1, HSPA8, B2M, PCBP2, BRD2, WWOX, FOS, ADM, PPP1R15A,
MSN, HLA-A, DDIT4, HNRNPA1, FLNA, APLP2, CCNL1, EGR1, PPP3CA, PHLDB2, MYH9, SFTPA2, EEF1G, COPA, EIF5, BNIP3L, AKAP12, SIK3, CYP24A1, ITGB5, RRM2, SLC2A3, IL6, TGM2, SRRM2,
CXCL2, NR4A2, SOD2, EIF4A2, CCL5, AXL, NPC1, TPI1, RAB7A, LOC102724023, RPS9, LAMB1, SFPQ, TIMP1, MAFK, RPN1, SF3A1, ARHGAP26, PABPN1, HNRNPA3, HMGCS1, NFKB2, PLEC, CYB5R3, FAM107B,
NFKBIA, SDC4, VEGFA, FLNB, FGF18, DIAPH1, LRP10, TCIM, SMTN, HIVEP2, GADD45B, DCAF8, DDX39B, SRSF5, RBM25, YBX3, ENAH, SPAG5, EEF1A1, RPL7A, HDGF, MYL6, MYADM, LRRC23, NFE2L1

Decreased expression (100):
- HSPA5 (heat shock protein family A (Hsp70) member 5)
- VIM (vimentin)
- ROBO2 (roundabout guidance receptor 2)
- ERO1A (endoplasmic reticulum oxidoreductase 1 alpha)
- GAPDH (glyceraldehyde-3-phosphate dehydrogenase)
- AHNAK (AHNAK nucleoprotein)
- DYNC1H1 (dynein cytoplasmic 1 heavy chain 1)
- HSP90AA1 (heat shock protein 90 alpha family class A member 1)
- DST (dystonin)
- HSP90B1 (heat shock protein 90 beta family member 1)
- IER3 (immediate early response 3)
- CAVIN1 (caveolae associated protein 1)
- PLOD2 (procollagen-lysine,2-oxoglutarate 5-dioxygenase 2)
- S100A6 (S100 calcium binding protein A6)
- TFPI2 (tissue factor pathway inhibitor 2)
- SRGAP1 (SLIT-ROBO Rho GTPase activating protein 1)
- ERBIN (erbb2 interacting protein)
- FTL (ferritin light chain)
- CANX (calnexin)
- TPT1 (tumor protein, translationally-controlled 1)
- ENO1 (enolase 1)
- ELL2 (elongation factor for RNA polymerase II 2)
- S100A10 (S100 calcium binding protein A10)
- EFNA5 (ephrin A5)
- MKLN1 (muskelin 1)
- KDM3A (lysine demethylase 3A)
- VCL (vinculin)
- BICC1 (BicC family RNA binding protein 1)
- COXFA4L3 (cytochrome c oxidase associated subunit FA4L3)
- CALM2 (calmodulin 2)
- RAB10 (RAB10, member RAS oncogene family)
- AHR (aryl hydrocarbon receptor)
- PTMA (prothymosin alpha)
- RPLP1 (ribosomal protein lateral stalk subunit P1)
- SLC38A2 (solute carrier family 38 member 2)
- STC1 (stanniocalcin 1)
- NAP1L1 (nucleosome assembly protein 1 like 1)
- ERRFI1 (ERBB receptor feedback inhibitor 1)
- UTRN (utrophin)
- EGFR (epidermal growth factor receptor)
- ARHGEF28 (Rho guanine nucleotide exchange factor 28)
- RPL34 (ribosomal protein L34)
- CMIP (c-Maf inducing protein)
- TRIO (trio Rho guanine nucleotide exchange factor)
- RASAL2 (RAS protein activator like 2)
- ASH1L (ASH1 like histone lysine methyltransferase)
- CFLAR (CASP8 and FADD like apoptosis regulator)
- RAD21 (RAD21 cohesin complex component)
- ASPH (aspartate beta-hydroxylase)
- LANCL1 (LanC like glutathione S-transferase 1)
- RPS27A (ribosomal protein S27a)
- NEGR1 (neuronal growth regulator 1)
- RPS8 (ribosomal protein S8)
- THSD4 (thrombospondin type 1 domain containing 4)
- ADGRG6 (adhesion G protein-coupled receptor G6)
- CFDP1 (chromatin remodeling protein CFDP1)
- BIRC6 (baculoviral IAP repeat containing 6)
- HNRNPU (heterogeneous nuclear ribonucleoprotein U)
- KCNQ5 (potassium voltage-gated channel subfamily Q member 5)
- EIF1 (eukaryotic translation initiation factor 1)
- CUX1 (cut like homeobox 1)
- ANXA2 (annexin A2)
- ZFR (zinc finger RNA binding protein)
- USP34 (ubiquitin specific peptidase 34)
- SMAD2 (SMAD family member 2)
- GNB1 (G protein subunit beta 1)
- PUM2 (pumilio RNA binding family member 2)
- GNAS (GNAS complex locus)
- ASAP1 (ArfGAP with SH3 domain, ankyrin repeat and PH domain 1)
- NFAT5 (nuclear factor of activated T cells 5)
- SERPINE2 (serpin family E member 2)
- BASP1 (brain abundant membrane attached signal protein 1)
- RPS24 (ribosomal protein S24)
- KIF5B (kinesin family member 5B)
- EHBP1 (EH domain binding protein 1)
- RSL1D1 (ribosomal L1 domain containing 1)
- ZMYND8 (zinc finger MYND-type containing 8)
- BZW1 (basic leucine zipper and W2 domains 1)
- MAML3 (mastermind like transcriptional coactivator 3)
- MTHFD1L (methylenetetrahydrofolate dehydrogenase (NADP+ dependent) 1 like)
- SVIL (supervillin)
- AP2B1 (adaptor related protein complex 2 subunit beta 1)
- LRPPRC (leucine rich pentatricopeptide repeat containing)
- SIPA1L1 (signal induced proliferation associated 1 like 1)
- ARPC2 (actin related protein 2/3 complex subunit 2)
- RPLP0 (ribosomal protein lateral stalk subunit P0)
- PRR16 (proline rich 16)
- TOP2A (DNA topoisomerase II alpha)
- RPS25 (ribosomal protein S25)
- HIF1A (hypoxia inducible factor 1 subunit alpha)
- CSGALNACT1 (chondroitin sulfate N-acetylgalactosaminyltransferase 1)
- MYOF (myoferlin)
- ANLN (anillin, actin binding protein)
- HMGA2 (high mobility group AT-hook 2)
- DYNC1LI2 (dynein cytoplasmic 1 light intermediate chain 2)
- TFPI (tissue factor pathway inhibitor)
- PCNX4 (pecanex 4)
- YWHAE (tyrosine 3-monooxygenase/tryptophan 5-monooxygenase activation protein epsilon)
- NEDD4 (NEDD4 E3 ubiquitin protein ligase)
- KYNU (kynureninase)
